BRD-A24396574_celastrol_HA1E_24_h_3.33_um
Homo sapiens, Harmonizome dataset LINCS L1000 CMAP Signatures of Differentially Expressed Genes for Small Molecules

Set type: small molecule perturbation
Association: gene-small molecule associations by differential expression of gene following small molecule perturbation
Measurement: gene expression by L1000 assay

Increased expression (109):
- 1060P11.3
- ADIRF (adipogenesis regulatory factor)
- ANO1 (anoctamin 1)
- ARNT2 (aryl hydrocarbon receptor nuclear translocator 2)
- BLNK (B cell linker)
- C1QA (complement C1q A chain)
- C1QB (complement C1q B chain)
- CA2 (carbonic anhydrase 2)
- CADM1 (cell adhesion molecule 1)
- CAMK2N1 (calcium/calmodulin dependent protein kinase II inhibitor 1)
- CCL8 (C-C motif chemokine ligand 8)
- CD163 (CD163 molecule)
- CD200 (CD200 molecule)
- CDC50B (cell division cycle 50 P4-ATPase accessory subunit B)
- CDH11 (cadherin 11)
- CEACAM5 (CEA cell adhesion molecule 5)
- CEACAM7 (CEA cell adhesion molecule 7)
- CFAP298 (cilia and flagella associated protein 298)
- CHAC1 (ChaC glutathione specific gamma-glutamylcyclotransferase 1)
- CHST1 (carbohydrate sulfotransferase 1)
- CLCA1 (chloride channel accessory 1)
- CLDN7 (claudin 7)
- COL2A1 (collagen type II alpha 1 chain)
- COL3A1 (collagen type III alpha 1 chain)
- CPB1 (carboxypeptidase B1)
- CPE (carboxypeptidase E)
- DNMT3A (DNA methyltransferase 3 alpha)
- DUSP6 (dual specificity phosphatase 6)
- ECM1 (extracellular matrix protein 1)
- EFNB2 (ephrin B2)
- EGFL6 (EGF like domain multiple 6)
- EMX2 (empty spiracles homeobox 2)
- ENPP2 (ectonucleotide pyrophosphatase/phosphodiesterase 2)
- EPCAM (epithelial cell adhesion molecule)
- ESRP1 (epithelial splicing regulatory protein 1)
- ETHE1 (ETHE1 persulfide dioxygenase)
- F13A1 (coagulation factor XIII A chain)
- FCGBP (Fc gamma binding protein)
- FKBP1B (FKBP prolyl isomerase 1B)
- G0S2 (G0/G1 switch 2)
- GGCT (gamma-glutamylcyclotransferase)
- GJA1 (gap junction protein alpha 1)
- GLUL (glutamate-ammonia ligase)
- GPM6B (glycoprotein M6B)
- GPNMB (glycoprotein nmb)
- GPR37 (G protein-coupled receptor 37)
- GRB7 (growth factor receptor bound protein 7)
- GSDMB (gasdermin B)
- H2BC21 (H2B clustered histone 21)
- HLA-DQA1 (major histocompatibility complex, class II, DQ alpha 1)
- HLA-DQB1 (major histocompatibility complex, class II, DQ beta 1)
- HMGA1 (high mobility group AT-hook 1)
- HMOX1 (heme oxygenase 1)
- HSD17B2 (hydroxysteroid 17-beta dehydrogenase 2)
- HSPA6 (heat shock protein family A (Hsp70) member 6)
- ID1 (inhibitor of DNA binding 1)
- ID2 (inhibitor of DNA binding 2)
- IL13RA2 (interleukin 13 receptor subunit alpha 2)
- KCNJ2 (potassium inwardly rectifying channel subfamily J member 2)
- KLF4 (KLF transcription factor 4)
- KLF5 (KLF transcription factor 5)
- KRT19 (keratin 19)
- LDB2 (LIM domain binding 2)
- MFAP5 (microfibril associated protein 5)
- MS4A4A (membrane spanning 4-domains A4A)
- MUC2 (mucin 2, oligomeric mucus/gel-forming)
- PCDH17 (protocadherin 17)
- PCK1 (phosphoenolpyruvate carboxykinase 1)
- PCLO (piccolo presynaptic cytomatrix protein)
- PCSK1 (proprotein convertase subtilisin/kexin type 1)
- PERP (p53 apoptosis effector related to PMP22)
- PLA2G2A (phospholipase A2 group IIA)
- PLA2G4A (phospholipase A2 group IVA)
- PLEKHM1 (pleckstrin homology and RUN domain containing M1)
- PLPPR4 (phospholipid phosphatase related 4)
- PLTP (phospholipid transfer protein)
- PLVAP (plasmalemma vesicle associated protein)
- PPP1R15A (protein phosphatase 1 regulatory subunit 15A)
- PTGER4 (prostaglandin E receptor 4)
- PTPRN2 (protein tyrosine phosphatase receptor type N2)
- RGCC (regulator of cell cycle)
- RGS1 (regulator of G protein signaling 1)
- RGS16 (regulator of G protein signaling 16)
- RGS2 (regulator of G protein signaling 2)
- RGS5 (regulator of G protein signaling 5)
- RNASE1 (ribonuclease A family member 1, pancreatic)
- S100A14 (S100 calcium binding protein A14)
- S100A8 (S100 calcium binding protein A8)
- SCNN1A (sodium channel epithelial 1 subunit alpha)
- SERPINA1 (serpin family A member 1)
- SERPINF1 (serpin family F member 1)
- SERPING1 (serpin family G member 1)
- SNAI2 (snail family transcriptional repressor 2)
- SOCS2 (suppressor of cytokine signaling 2)
- SPARCL1 (SPARC like 1)
- SPDEF (SAM pointed domain containing ETS transcription factor)
- SPINK4 (serine peptidase inhibitor Kazal type 4)
- SPRY1 (sprouty RTK signaling antagonist 1)
- SPRY2 (sprouty RTK signaling antagonist 2)
- SPRY4 (sprouty RTK signaling antagonist 4)
- TFAP2A (transcription factor AP-2 alpha)
- TFAP2C (transcription factor AP-2 gamma)
- TMEM70 (transmembrane protein 70)
- TRIM2 (tripartite motif containing 2)
- TSPAN13 (tetraspanin 13)
- TWIST1 (twist family bHLH transcription factor 1)
- VSIG4 (V-set and immunoglobulin domain containing 4)
- ZG16 (zymogen granule protein 16)
- ZNF423 (zinc finger protein 423)

Decreased expression (82):
FLNA PLOD2 INSIG1 ABL1 FAT1 TNFRSF10B LSS LTF FNDC3B ABHD2 ATXN1 WWTR1 SVIL MBNL1 CSGALNACT1 NOTCH2NLA ARPP19 LRIG1 NEDD4 TIA1 ZBTB18 NNT ALCAM ABAT ICAM1
KDELR3 SCD PLAT TRIM16 TFPI PALLD GLIPR1 NOTCH2 CYP1B1 DHCR24 MACF1 PRKCA IL6ST ITGAV ACTN1 EVL KDM3A BNIP3L DEGS1 SQLE CDKN1C FLNB CDK19 SFRP1 MSMO1
FKBP14 TOR1AIP1 NEK7 AK4 EMP3 MAGED1 ACSL3 RDX DHCR7 IL32 TNFAIP2 PDGFC FADS1 GATM LRBA SEC23A LDLR NREP MAPK6 TNS1 ARMCX2 SACS CSRP1 CDH2 TGFBR3
TGM2 ITGA5 ANXA6 FOXO3 UGCG HMGCS1 PDLIM5
